Set: CRCGN014_HEPG2_24H:P16
Species: Homo sapiens
Database: Harmonizome dataset Carcinogenome Chemical Perturbation Carcinogenicity Signatures
Description: 2,4-dinitrotoluene 39.6 um perturbation at 24 h in HEPG2 (Carcinogenome)
Set type: small molecule perturbation
Association: gene-small molecule perturbation associations by differential expression of gene following small molecule perturbation
Measurement: gene expression by L1000 assay

Increased expression (23):
- UBQLN2 (ubiquilin 2)
- ABCC5 (ATP binding cassette subfamily C member 5)
- GPER1 (G protein-coupled estrogen receptor 1)
- MOK (MOK protein kinase)
- EVL (Enah/Vasp-like)
- PLS1 (plastin 1)
- MLLT11 (MLLT11 transcription factor 7 cofactor)
- MYLK (myosin light chain kinase)
- LOC122526780 (uncharacterized LOC122526780)
- HLA-DRA (major histocompatibility complex, class II, DR alpha)
- SQOR (sulfide quinone oxidoreductase)
- GSTZ1 (glutathione S-transferase zeta 1)
- GATA3 (GATA binding protein 3)
- MAPKAPK5 (MAPK activated protein kinase 5)
- LCN2 (lipocalin 2)
- NOSIP (nitric oxide synthase interacting protein)
- MYC (MYC proto-oncogene, bHLH transcription factor)
- TIMM17B (translocase of inner mitochondrial membrane 17B)
- RAB21 (RAB21, member RAS oncogene family)
- UGDH (UDP-glucose 6-dehydrogenase)
- PPP2R5E (protein phosphatase 2 regulatory subunit B'epsilon)
- CEMIP2 (cell migration inducing hyaluronidase 2)
- NUP133 (nucleoporin 133)

Decreased expression (11):
- IARS2 (isoleucyl-tRNA synthetase 2, mitochondrial)
- NISCH (nischarin)
- CDKN1B (cyclin dependent kinase inhibitor 1B)
- GDF15 (growth differentiation factor 15)
- PCNA (proliferating cell nuclear antigen)
- CNDP2 (carnosine dipeptidase 2)
- TM9SF3 (transmembrane 9 superfamily member 3)
- MAPK13 (mitogen-activated protein kinase 13)
- ZNF586 (zinc finger protein 586)
- HMGCS1 (3-hydroxy-3-methylglutaryl-CoA synthase 1)
- PRKCQ (protein kinase C theta)
